Organism: Homo sapiens
Source: Harmonizome dataset Tahoe Therapeutics Tahoe 100M Perturbation Atlas
Set type: drug perturbation
Association: gene-drug perturbation associations by differential expression of gene following drug perturbation
Measurement: gene expression by RNA-seq

Increased expression (100):
- AKAP12 (A-kinase anchoring protein 12)
- CD44 (CD44 molecule (IN blood group))
- HSP90B1 (heat shock protein 90 beta family member 1)
- FNDC3B (fibronectin type III domain containing 3B)
- EFNA5 (ephrin A5)
- FAM20C (FAM20C golgi associated secretory pathway kinase)
- SMAD3 (SMAD family member 3)
- SERPINE1 (serpin family E member 1)
- ABTB2 (ankyrin repeat and BTB domain containing 2)
- ITGA2 (integrin subunit alpha 2)
- NAMPT (nicotinamide phosphoribosyltransferase)
- SIPA1L1 (signal induced proliferation associated 1 like 1)
- SOD2 (superoxide dismutase 2)
- NAV2 (neuron navigator 2)
- HIVEP2 (HIVEP zinc finger 2)
- PALM2AKAP2 (PALM2 and AKAP2 fusion)
- MT2A (metallothionein 2A)
- MCL1 (MCL1 apoptosis regulator, BCL2 family member)
- ICAM1 (intercellular adhesion molecule 1)
- PCBP2 (poly(rC) binding protein 2)
- PPFIBP1 (PPFIB scaffold protein 1)
- GFPT2 (glutamine--fructose-6-phosphate transaminase 2)
- PPP1R15A (protein phosphatase 1 regulatory subunit 15A)
- EXT1 (exostosin glycosyltransferase 1)
- PITPNC1 (phosphatidylinositol transfer protein cytoplasmic 1)
- MYO10 (myosin X)
- ARHGAP5 (Rho GTPase activating protein 5)
- LOXL2 (lysyl oxidase like 2)
- COXFA4L3 (cytochrome c oxidase associated subunit FA4L3)
- TIMP1 (TIMP metallopeptidase inhibitor 1)
- DOCK4 (dedicator of cytokinesis 4)
- FAM107B (family with sequence similarity 107 member B)
- OS9 (OS9 endoplasmic reticulum lectin)
- SLFN5 (schlafen family member 5)
- RUNX1 (RUNX family transcription factor 1)
- BIRC3 (baculoviral IAP repeat containing 3)
- CAMK1D (calcium/calmodulin dependent protein kinase ID)
- HSPA5 (heat shock protein family A (Hsp70) member 5)
- ECE1 (endothelin converting enzyme 1)
- RFFL (ring finger and FYVE like domain containing E3 ubiquitin protein ligase)
- ADAMTS14 (ADAM metallopeptidase with thrombospondin type 1 motif 14)
- PDGFA (platelet derived growth factor subunit A)
- GPRC5A (G protein-coupled receptor class C group 5 member A)
- ABL2 (ABL proto-oncogene 2, non-receptor tyrosine kinase)
- MAST4 (microtubule associated serine/threonine kinase family member 4)
- GRB10 (growth factor receptor bound protein 10)
- SHB (SH2 domain containing adaptor protein B)
- DOCK5 (dedicator of cytokinesis 5)
- ADM (adrenomedullin)
- STC1 (stanniocalcin 1)
- BACE2 (beta-secretase 2)
- ANGPTL4 (angiopoietin like 4)
- KLF6 (KLF transcription factor 6)
- ERRFI1 (ERBB receptor feedback inhibitor 1)
- ELL2 (elongation factor for RNA polymerase II 2)
- SIK3 (SIK family kinase 3)
- ATXN1 (ataxin 1)
- RBMS3 (RNA binding motif single stranded interacting protein 3)
- NFATC2 (nuclear factor of activated T cells 2)
- NFKBIA (NFKB inhibitor alpha)
- TGM2 (transglutaminase 2)
- EREG (epiregulin)
- AADAC (arylacetamide deacetylase)
- JUN (Jun proto-oncogene, AP-1 transcription factor subunit)
- TNNC1 (troponin C1, slow skeletal and cardiac type)
- EZR (ezrin)
- PFKFB3 (6-phosphofructo-2-kinase/fructose-2,6-biphosphatase 3)
- IL1R1 (interleukin 1 receptor type 1)
- TNIP1 (TNFAIP3 interacting protein 1)
- DCBLD2 (discoidin, CUB and LCCL domain containing 2)
- LAMC1 (laminin subunit gamma 1)
- ATP13A3 (ATPase 13A3)
- SAMD4A (sterile alpha motif domain containing 4A)
- DLGAP4 (DLG associated protein 4)
- EIF1 (eukaryotic translation initiation factor 1)
- SEPTIN9 (septin 9)
- IRAK2 (interleukin 1 receptor associated kinase 2)
- DSCAM (DS cell adhesion molecule)
- ATP2B1 (ATPase plasma membrane Ca2+ transporting 1)
- BASP1 (brain abundant membrane attached signal protein 1)
- CXCL5 (C-X-C motif chemokine ligand 5)
- DDX5 (DEAD-box helicase 5)
- LRRC49 (leucine rich repeat containing 49)
- ATP2B4 (ATPase plasma membrane Ca2+ transporting 4)
- EGFR (epidermal growth factor receptor)
- NFKBIZ (NFKB inhibitor zeta)
- BHLHE40 (basic helix-loop-helix family member e40)
- PTBP3 (polypyrimidine tract binding protein 3)
- FBXL13 (F-box and leucine rich repeat protein 13)
- TBC1D8 (TBC1 domain family member 8)
- TMTC2 (transmembrane O-mannosyltransferase targeting cadherins 2)
- PARP14 (poly(ADP-ribose) polymerase family member 14)
- INTS6 (integrator complex subunit 6)
- RPL3 (ribosomal protein L3)
- ITPR2 (inositol 1,4,5-trisphosphate receptor type 2)
- HMGA2 (high mobility group AT-hook 2)
- NEDD4L (NEDD4 like E3 ubiquitin protein ligase)
- ETS1 (ETS proto-oncogene 1, transcription factor)
- GPATCH2L (G-patch domain containing 2 like)
- RAP1B (RAP1B, member of RAS oncogene family)

Decreased expression (100):
- HSP90AA1 (heat shock protein 90 alpha family class A member 1)
- FTL (ferritin light chain)
- GAPDH (glyceraldehyde-3-phosphate dehydrogenase)
- FN1 (fibronectin 1)
- HSP90AB1 (heat shock protein 90 alpha family class B member 1)
- PDE4D (phosphodiesterase 4D)
- IGFBP3 (insulin like growth factor binding protein 3)
- ITPR1 (inositol 1,4,5-trisphosphate receptor type 1)
- TMSB10 (thymosin beta 10)
- RPS3 (ribosomal protein S3)
- RPLP1 (ribosomal protein lateral stalk subunit P1)
- NRG1 (neuregulin 1)
- RPS6 (ribosomal protein S6)
- DPYD (dihydropyrimidine dehydrogenase)
- MEF2A (myocyte enhancer factor 2A)
- RPL35A (ribosomal protein L35a)
- SDK1 (sidekick cell adhesion molecule 1)
- RPS12 (ribosomal protein S12)
- HSPD1 (heat shock protein family D (Hsp60) member 1)
- PTPRR (protein tyrosine phosphatase receptor type R)
- LIMCH1 (LIM and calponin homology domains 1)
- DLG1 (discs large MAGUK scaffold protein 1)
- RPS8 (ribosomal protein S8)
- ABCA1 (ATP binding cassette subfamily A member 1)
- NDRG1 (N-myc downstream regulated 1)
- RPL37A (ribosomal protein L37a)
- MECOM (MDS1 and EVI1 complex locus)
- ZMYND8 (zinc finger MYND-type containing 8)
- RPL9 (ribosomal protein L9)
- GLCCI1 (glucocorticoid induced 1)
- EPS8 (EGFR pathway substrate 8, signaling adaptor)
- DST (dystonin)
- PSD3 (pleckstrin and Sec7 domain containing 3)
- WSB1 (WD repeat and SOCS box containing 1)
- PKM (pyruvate kinase M1/2)
- VIM (vimentin)
- ENO1 (enolase 1)
- TAS2R14 (taste 2 receptor member 14)
- GPC6 (glypican 6)
- RPL11 (ribosomal protein L11)
- RPS19 (ribosomal protein S19)
- TPT1 (tumor protein, translationally-controlled 1)
- RPL34 (ribosomal protein L34)
- RPS17 (ribosomal protein S17)
- SVIL (supervillin)
- NRP1 (neuropilin 1)
- USP34 (ubiquitin specific peptidase 34)
- RPL31 (ribosomal protein L31)
- RPL37 (ribosomal protein L37)
- KDM2A (lysine demethylase 2A)
- LDHA (lactate dehydrogenase A)
- ANK3 (ankyrin 3)
- GREB1L (GREB1 like retinoic acid receptor coactivator)
- RPL13A (ribosomal protein L13a)
- RPL5 (ribosomal protein L5)
- TIMP3 (TIMP metallopeptidase inhibitor 3)
- P4HB (prolyl 4-hydroxylase subunit beta)
- APBB2 (amyloid beta precursor protein binding family B member 2)
- BCAT1 (branched chain amino acid transaminase 1)
- TMTC1 (transmembrane O-mannosyltransferase targeting cadherins 1)
- RPS29 (ribosomal protein S29)
- CCT4 (chaperonin containing TCP1 subunit 4)
- S100A6 (S100 calcium binding protein A6)
- PTPRB (protein tyrosine phosphatase receptor type B)
- ZNF292 (zinc finger protein 292)
- AGAP1 (ArfGAP with GTPase domain, ankyrin repeat and PH domain 1)
- RBPJ (recombination signal binding protein for immunoglobulin kappa J region)
- LOC112694756 (uncharaterized LOC112694756)
- GNPDA1 (glucosamine-6-phosphate deaminase 1)
- RPS14 (ribosomal protein S14)
- PRKCA (protein kinase C alpha)
- CD55 (CD55 molecule (Cromer blood group))
- RPS24 (ribosomal protein S24)
- TOMM20 (translocase of outer mitochondrial membrane 20)
- CA12 (carbonic anhydrase 12)
- RPS21 (ribosomal protein S21)
- GBE1 (1,4-alpha-glucan branching enzyme 1)
- KCNMA1 (potassium calcium-activated channel subfamily M alpha 1)
- LRMDA (leucine rich melanocyte differentiation associated)
- RPS25 (ribosomal protein S25)
- LRRFIP1 (LRR binding FLII interacting protein 1)
- GULP1 (GULP PTB domain containing engulfment adaptor 1)
- PTGIS (prostaglandin I2 synthase)
- RPL7A (ribosomal protein L7a)
- RPL36 (ribosomal protein L36)
- ATF7 (activating transcription factor 7)
- SLC25A3 (solute carrier family 25 member 3)
- RPL7 (ribosomal protein L7)
- RPL19 (ribosomal protein L19)
- CAMK2D (calcium/calmodulin dependent protein kinase II delta)
- FAM13A (family with sequence similarity 13 member A)
- ZNF609 (zinc finger protein 609)
- GCC2 (GRIP and coiled-coil domain containing 2)
- ATP5MC2 (ATP synthase membrane subunit c locus 2)
- ADAMTS6 (ADAM metallopeptidase with thrombospondin type 1 motif 6)
- RPL23 (ribosomal protein L23)
- CDK14 (cyclin dependent kinase 14)
- UBR5 (ubiquitin protein ligase E3 component n-recognin 5)
- SERPINE2 (serpin family E member 2)
- BPTF (bromodomain PHD finger transcription factor)

Gene list: NG25_NCI-H1792
NG25 perturbation in NCI-H1792 cell line (Tahoe Therapeutics)
